Gene set: CPC006 NCIH596 6H-vorinostat-11.1
Species: Homo sapiens
Database: Enrichr library LINCS L1000 Chem Pert
Set type: genes differentially expressed after treatment with a drug or compound
Resource: https://clue.io/

Up-regulated or higher (127):
CHMP4A, DIP2A, PAX8, NR0B2, ACOX3, GABBR1, RASA1, DHRS12, DNAH3, ACKR4, ZNF91, P4HTM, CUL4B, CTNNA1, SLC14A2, FOSL2, DIMT1, RETREG2, CIB2, CA5BP1, RFPL2, STUM, SLC22A1, DMWD, FBXO24,
CD80, CPN2, ADD3, AHCYL2, DNASE1L3, CTBP2, RIMS2, EPOR, CHRDL1, PAGR1, CPA2, CORO1A, CA12, C1QA, NPTN, CACNA1D, HERC6, PROS1, AAK1, TAF9B, ARHGEF18, PPIG, WASHC3, PLXNA1, FSHB,
CCND2, COPZ2, ACAT2, DST, DMTN, ARIH1, CENPE, GNAI3, GTF2H3, BAX, CCKBR, COPS8, EN1, COL18A1, FERMT2, CFAP68, GLI2, PATJ, CCNA2, CALCRL, CRH, COX7C, COMMD8, CYP51A1, BIRC2,
C1QB, ZNF586, COCH, HTR5A, CTSB, GP2, KRT31, COPS7B, CLU, PWP1, CLDN15, CAPRIN1, DAP, CACNB2, ARHGAP35, PPP6R1, ALDH7A1, CAMKK2, GHR, CCR2, NFIB, ZNF821, CARMIL1, ARHGAP28, BAIAP2,
ARHGAP33, ZNF83, EPS8L1, HMBS, TMEM97, LHFPL6, UBR5, AOX1, AURKB, DDX52, C9orf40, BMP10, APBA1, C1orf35, FRS2, ATN1, NPM1, PPIB, CCNA1, ZNF492, AVEN, IL17RC, ABR, NOTCH1, TCP10L3,
MAP3K4, PPP2R3B

Down-regulated or lower (90):
- ADAMTS12 (ADAM metallopeptidase with thrombospondin type 1 motif 12)
- HLA-DMA (major histocompatibility complex, class II, DM alpha)
- IGF2R (insulin like growth factor 2 receptor)
- CACNA1I (calcium voltage-gated channel subunit alpha1 I)
- BNC2 (basonuclin zinc finger protein 2)
- AKT3 (AKT serine/threonine kinase 3)
- ERAP1 (endoplasmic reticulum aminopeptidase 1)
- APEH (acylaminoacyl-peptide hydrolase)
- APBB2 (amyloid beta precursor protein binding family B member 2)
- RFX5 (regulatory factor X5)
- GATA3 (GATA binding protein 3)
- ASGR2 (asialoglycoprotein receptor 2)
- TNPO2 (transportin 2)
- BHLHE40 (basic helix-loop-helix family member e40)
- CAPG (capping actin protein, gelsolin like)
- APOBEC3G (apolipoprotein B mRNA editing enzyme catalytic subunit 3G)
- ACKR2 (atypical chemokine receptor 2)
- B3GALT1 (beta-1,3-galactosyltransferase 1)
- CDK5RAP3 (CDK5 regulatory subunit associated protein 3)
- ERLIN1 (ER lipid raft associated 1)
- HSD17B11 (hydroxysteroid 17-beta dehydrogenase 11)
- NPR2 (natriuretic peptide receptor 2)
- CRIPT (CXXC repeat containing interactor of PDZ3 domain)
- CNOT6 (CCR4-NOT transcription complex subunit 6)
- MVB12B (multivesicular body subunit 12B)
- RPAP1 (RNA polymerase II associated protein 1)
- BBS4 (Bardet-Biedl syndrome 4)
- DMAC2L (distal membrane arm assembly component 2 like)
- JMJD6 (jumonji domain containing 6, arginine demethylase and lysine hydroxylase)
- FPGT (fucose-1-phosphate guanylyltransferase)
- COG7 (component of oligomeric golgi complex 7)
- ADGRE5 (adhesion G protein-coupled receptor E5)
- API5 (apoptosis inhibitor 5)
- CYFIP2 (cytoplasmic FMR1 interacting protein 2)
- BAMBI (BMP and activin membrane bound inhibitor)
- HLA-DRA (major histocompatibility complex, class II, DR alpha)
- C1orf56 (chromosome 1 open reading frame 56)
- CASKIN2 (CASK interacting protein 2)
- ELF5 (E74 like ETS transcription factor 5)
- FGA (fibrinogen alpha chain)
- ACTR2 (actin related protein 2)
- ANKRD12 (ankyrin repeat domain 12)
- CALY (calcyon neuron specific vesicular protein)
- CRHR2 (corticotropin releasing hormone receptor 2)
- PI3 (peptidase inhibitor 3)
- CYP2A7P1 (cytochrome P450 family 2 subfamily A member 7 pseudogene 1)
- CRB1 (crumbs cell polarity complex component 1)
- BRCA2 (BRCA2 DNA repair associated)
- ARHGAP25 (Rho GTPase activating protein 25)
- ERGIC3 (ERGIC and golgi 3)
- CYSLTR2 (cysteinyl leukotriene receptor 2)
- NOTCH2 (notch receptor 2)
- C11ORF48
- EP300 (EP300 lysine acetyltransferase)
- NIPSNAP1 (nipsnap homolog 1)
- GAPDH (glyceraldehyde-3-phosphate dehydrogenase)
- HRH3 (histamine receptor H3)
- SH3BP5 (SH3 domain binding protein 5)
- MPZL1 (myelin protein zero like 1)
- CLN3 (CLN3 lysosomal/endosomal transmembrane protein, battenin)
- BLK (BLK proto-oncogene, Src family tyrosine kinase)
- AKR1C1 (aldo-keto reductase family 1 member C1)
- CDC42EP2 (CDC42 effector protein 2)
- TMEM258 (transmembrane protein 258)
- APOC4 (apolipoprotein C4)
- ARIH2 (ariadne RBR E3 ubiquitin protein ligase 2)
- ATP6V1C1 (ATPase H+ transporting V1 subunit C1)
- AK2 (adenylate kinase 2)
- CLN5 (CLN5 lysosomal BMP synthase)
- ZNF132 (zinc finger protein 132)
- ALDOB (aldolase, fructose-bisphosphate B)
- ARID5B (AT-rich interaction domain 5B)
- HFE (homeostatic iron regulator)
- CDHR1 (cadherin related family member 1)
- CD40 (CD40 molecule)
- KCND3 (potassium voltage-gated channel subfamily D member 3)
- PRR15L (proline rich 15 like)
- ATP6V1E1 (ATPase H+ transporting V1 subunit E1)
- USP14 (ubiquitin specific peptidase 14)
- FXYD6 (FXYD domain containing ion transport regulator 6)
- METTL4 (methyltransferase 4, N6-adenosine)
- ABHD2 (abhydrolase domain containing 2, acylglycerol lipase)
- ENDOU (endonuclease, poly(U) specific)
- EAF2 (ELL associated factor 2)
- ASPN (asporin)
- CD81 (CD81 molecule)
- CLDN7 (claudin 7)
- DAXX (death domain associated protein)
- AKTIP (AKT interacting protein)
- NOC2L (NOC2 like nucleolar associated transcriptional repressor)
